Alteration Folding Transposon Insertion GSE137374 4
Homo sapiens, Enrichr library RNAseq Automatic GEO Signatures Human

Study: GSE137374
Set type: genes differentially expressed between conditions of a GEO RNA-seq study

Up-regulated or higher (250):
ABCA3, ABCC1, ABR, ACO2, ADD2, ADGRL1, ALX4, ANKRD11, ANKRD52, ANTXR1, AP2A1, ARF5, ARHGAP17, ARHGDIA, ARID1A, ARNT2, ASH2L, ATP13A2, ATP1A1, ATP6V0E2, ATP8A2, ATXN2L, BAG6, BANF1, BAZ2A,
BCORL1, BRD3, BSG, BTBD2, CACNA2D2, CAD, CAPN1, CAPN15, CAPNS1, CBX2, CCDC124, CCDC85B, CD276, CD99, CDC42EP1, CELSR1, CEP170B, CHD3, CIC, CIZ1, CKB, CLSTN1, CNOT12, CNOT3, CNP,
COASY, COL18A1, COL6A1, COL6A2, CPNE2, CPSF1, CREBBP, CRMP1, CSNK1D, CTSD, DAG1, DCHS1, DPP7, DPYSL4, DPYSL5, DVL3, EDC3, EIF3C, ENO2, EP300, EP400, FAM234A, FASN, FBLN1, FGD1,
FLNA, FLNB, FLNC, FOXK1, FSCN1, FTH1, FXYD5, G6PD, GADD45GIP1, GANAB, GDI1, GNA12, GNB2, GPC1, GPI, GRN, H1-10, H2AC11, H2AX, H3C8, H4C1, H4C5, HCFC1, HECTD4, HIP1,
HIPK2, HK1, HNRNPUL1, HNRNPUL2, HSPB1, HSPG2, HUWE1, INTS1, ITPR3, KIF18B, KIF1A, KMT2D, LARP1, LENG8, LGALS3BP, LSR, MARCKSL1, MAST2, MAZ, MDC1, MED16, MEGF8, MINK1, MKNK2, MRPL12,
MSI1, MTA1, MTCL2, MTSS2, MYBL2, MYO10, NCOR2, NDST1, NEO1, NES, NFIC, NISCH, NOP53, NOTCH1, NOTCH3, NUMA1, NUP210, OGDH, PABPC1, PAF1, PALM, PCBD1, PELP1, PFN1, PHGDH,
PI4KA, PIK3R2, PKN1, PLEC, PLP2, PLXNB2, POLD1, POLR2L, POM121, POU5F1, PPEF2, PPIAP22, PPP4C, PRKCSH, PRMT2IP, PRPF8, PRRC2A, PRRC2B, PSMC5, PTMS, PTOV1, PTPRF, PTPRS, RAB7A, RAI1,
RBP1, RIMBP3C, RPL27A, RPL28, RPL8, RPLP1, RPS16, RPS2, RPS2P5, RPS3, RTL6, SAFB, SALL3, SARM1, SART1, SBF1, SCAF1, SEC16A, SELENON, SEPTIN3, SF1, SF3A1, SF3A2, SF3B4, SH3BP4,
SIPA1L3, SLC25A23, SLC25A6, SLC38A10, SLC7A1, SLC7A5, SMARCA4, SMARCC2, SNRNP200, SOX12, SPINDOC, SPTAN1, SRCAP, SRM, SRRM2, STXBP1, SUPT5H, SYMPK, TAB1, TACC3, TANC2, TBC1D10B, TBCD, TENM4, TIMELESS,
TKT, TLE3, TLN1, TNRC18, TP53, TRIM25, TRIM28, TRIR, TRPM3, TRRAP, TSC2, TTC28, TTYH3, TUBA1A, TUBB4B, TXN2, UBA1, UBE2I, USP11, VARS1, WASF2, WNK1, YWHAE, ZFHX3, ZNF618

Down-regulated or lower (250):
AASDHPPT, ABCB1, ACP1, ACTR3, AGPAT5, AMD1, ANXA1, AP1AR, AP1S2, APELA, ARF4, ARL5B, ARMC1, ARPC3, ARRDC3, ASF1A, ATG12, ATG3, ATL2, ATP13A3, ATP5F1E, ATP5MK, BAG4, BLM, C11orf58,
CALM1, CALM2, CAPZA2, CBFB, CCDC59, CCNB1, CCNC, CD164, CENPK, CETN3, CHD1, CHMP2B, CHPT1, CHUK, CHURC1, CIAO2A, CIP2A, COMMD8, COPS2, COX16, COX6C, COX7C, CSE1L, CUL2, CYCS,
DARS1, DCAF13, DCPH1, DCUN1D4, DDX18, DIPK2A, DNAJC19, DYNC1LI1, ECT2, EIF2S2, EIF4E, ELMOD2, EMB, ESCO1, EXOSC9, FAM199X, FAM204A, FASTKD3, FOXN2, GDI2, GGH, GLS, GNAI3, GNB4, GNG10,
GNL3, GOLT1B, GPBP1, GTF2F2, GTF2H2, GTPBP4, GULP1, H2AZ1, HACD3, HAT1, HAUS6, HIGD1A, HMGA2, HMGCS1, HS2ST1, HSBP1, HSP90B1, HSPA14, HSPE1, IBTK, IDI1, IKBIP, ITGA4, ITGB3BP, KIAA1586,
LARP1B, LIN28B, LIN7A, LIN7C, LRRC40, LSM3, LSM5, LYPLA1, MAGOHB, MAGT1, MAN1A1, MANEA, MFN1, MMADHC, MNAT1, MOB1A, MOB4, MPHOSPH6, MRPL13, MRPL30, MRPL35, MRPL39, MRPL42, MRPL47, MRPS35,
MSMO1, MTIF2, MZT1, NACA, NAE1, NDC1, NDUFA5, NDUFAB1, NDUFB1, NDUFS4, NFYB, NIFK, NIPA2, NOC3L, NRAS, NUP54, OSBPL8, OSTC, OTUD6B, P4HA1, PAK1IP1, PANK3, PARPBP, PAWR, PCLAF,
PDCD5, PDHX, PHIP, PI4K2B, PM20D2, POLR1F, POLR2K, POLR3G, PRDX1, PRELID3B, PSMA3, PSMA5, PSMA6, PSMD14, PTS, PUS7L, RABGGTB, RAD51AP1, RECQL, RFC3, RO60, RPL23A, RPL24, RPL31, RPL34,
RPL37, RPL38, RPL7, RPRD1A, RPS23, RPS27L, RRP15, RSL24D1, SACK1A, SCOC, SDC2, SENP6, SERP1, SGMS2, SGO2, SIKE1, SLC16A1, SLC16A9, SLC35A5, SLC7A2, SMIM30, SNRPB2, SNRPE, SNX14, SOCS4,
SPCS3, SRP9, SRSF3, SSR3, STAG2, STARD4, STK26, SVIP, TFB2M, TM9SF2, TMCO1, TMED2, TMED5, TMED7, TMEM126B, TMEM38B, TMEM70, TMPO, TMX1, TNPO1, TOMM5, TRMT10C, TRMT13, TTK, TWF1,
UBE2D1, UBE2E1, UBE2W, UFL1, UGGT2, USP16, VAMP7, VAPA, VBP1, VMA21, VRK1, VTA1, WASHC4, WDR36, WDR74, YES1, ZC3H15, ZDHHC17, ZDHHC2, ZMPSTE24, ZNF100, ZNF121, ZNF254, ZNF92, ZNRF2
